Organism: Rattus norvegicus
Source: Enrichr library DrugMatrix
Set type: genes differentially expressed in rat or human cells and tissues after a compound
Resource: https://ntp.niehs.nih.gov/drugmatrix/

Up-regulated or higher (298):
Aadat, Acadvl, Acsm2, Adora3, Auh, Akap4, Akr1a1, Akr1b1, Alad, Alas1, Aldh6a1, Amfr, Ankrd13c, Araf, Arf4, Arl2bp, Arl6ip5, As3mt, Asic3, Atp5f1a, Atp5f1c, Atp6v0b, Atp6v1f, Bach1, Baz1b,
Bbs2, Bcl7c, Bdh2, Bkgd, Bpnt1, Btf3, Btf3l4, C5h1orf210, Calm3, Calml4, Ccl2, Ccl6, Ccni, Cct2, Ccz1, Chdh, Chpt1, Ciao2a, Cisd1, Clta, Cmbl, Col6a3, Commd6, Crtap, Cryz,
Cstb, Cyp2e1, Decr1, Dennd6a, Dhfr, Dnaja2, Dnajc8, Dynll1, Eef2k, Eif3h, Eif4a1, Elovl1, Emc3, Enpep, Ephx2, Esd, Etfb, Faap24, Farsb, Fbp1, Fbxl5, Fbxo22, Fmc1, Fmnl1, Fth1,
Fuca1, Fuom, G0s2, Gadd45gip1, Galnt11, Gchfr, Gclc, Gdi2, Gemin6, Ghdc, Gipc2, Glod5, Glrx3, Glul, Gnpnat1, Gpc4, Gpha2, Grhpr, Grpel1, Gsta2, Gsta3, Hadh, Hadhb, Hao2, Hccs,
Hdac6, Hdip1, Hmgb1, Hoga1, Hpgd, Hsd17b10, Hspa5, Hspa8, Hypk, Ibsp, Id2, Id3, Ilk, Inmt, Irf7, Katnbl1, Kcna2, Kdelr2, Kgd4, Kiaa1191, Klc4, Kmo, Kmt2b, Krcc1, Krt7,
Kti12, Lactb2, Lage3, Lamb1, Lamtor2, Ldaf1, LOC103690178, LOC302085, LOC685548, LOC690109, Lrpap1, Luc7l2, Lypla1, Lyz2, Maged2, Manf, Marchf6, Mat2b, Mcrip2, Mdh2, Mgat3, Mien1, Mif, Mpc1, Mrpl16,
Mrpl53, Mrps25, Mrps28, Msrb1, Mtarc2, Nap1l4, Nat8f3, Ncbp1, Ndfip1, Ndufb11, Ndufb7, Ndufb8, Ndufs2, Ndufs6, Ndufs7, Ndufv2, Nfe2l2, Nipsnap1, Nit2, Nlgn2, Nme2, Nme4, Nop10, Nptxr, Nrep,
Nudt4, Oplah, Pabir1, Park7, Pbld1, Pcbp4, Pdcd6ip, Pecr, Pfdn1, Pfdn5, Pgcka1, Pip4k2c, Pitpnm1, Pkd2, Pkib, Pklr, Plaat3, Pnpt1, Pc, Popdc2, Ppp1ca, Ppp1r36, Psmb4, Psmd6, Psme1,
Ptcd3, Pth2r, Pts, Pxmp2, Rai14, Ran, Rbis, Rbm3, Rbp1, Retreg1, RGD1563521, Rhoc, Rida, Rims2, Rmdn1, Rnls, Rpl13a, Rpl29, Rpl32, Rpl35a, Rpl39, Rpl6, Rps10, Rps17, Rps20,
Rps3a, Rps5, Rps7-ps20, Rrp7a, S100a4, Sap18, Sar1b, Scoc, Sdhd, Selenof, Selenoh, Selenop, Sert1, Sft2d1, Skic8, Slc7a12, Slc9a3, Smad5, Smim26, Snrpb, Son, Spp2, Src, Srrm2, Ssb,
Stmp1, Suclg1, Sult1c2a, Tacr1, Tagln2, Tarbp2, Tbc1d10a, Tbca, Tceal8, Tgoln2, Thnsl2, Timm10, Timm8a1, Tm9sf2, Tmem150a, Tmem208, Tmem223, Tmlhe, Tns1, Tomm20, Tprkb, Trap1, Trappc6a, Trpm7, Txn1,
Uba2, Uba3, Ubl3, Ugdh, UGT1A6, Umod, Uqcc2, Uqcrc2, Uqcrh, Vegfa, Vps29, Vps51, Washc3, Wdr11, Wfdc2, Ybx1, Yipf1, Yipf5, Ywhae, Zfp36l2, Zfp638, Zfp746, Zfyve21

Down-regulated or lower (302):
Abhd14b, Abhd17c, Acaa1b, Acaa2, Acadl, Acadm, Acads, Acsl4, Acss2, Acy1, Adh1c, Agxt2, Ak3, Akr7a3, Ammecr1l, Anp32a, Anp32e, Anxa1, Anxa5, Ap2m1, Apcs, Apoe, Arpin, Atp1b1, Atp1b3,
Atp5f1d, Atp5mc2, Atp5mc3, Atp5pb, Atp5po, Atp6ap2, Atp6v1a, Atp6v1c1, Babam2, Bckdhb, Bckdk, Bex3, Bmal1, Bri3, Bsg, Btbd1, C13h1orf115, C13h1orf116, C17h6orf62-ps1, C18h18orf32, Ca2, Calb1, Calm2, Camk2n1, Canx,
Casr, Cbs, Ccdc47, Ccn2, Cd63, Cdc42, Cdh1, Cisd3, Clcnka, Cldn3, Clk4, Clp1, Clybl, Cmc1, Cnpy3, Coa5, Col4a1, Comt, Copb2, Copg1, Cops4, Cops6, Copz1, Cox19, Cox5a,
Cryab, Csde1, Csrp1, Ctbp1, Cth, Ctsl, Ctss, Cul3, Cxxc5, Dab2ip, Ddit4l, Ddx24, Ddx6, Defb1, Dhrs1, Dhtkd1, Dpp4, Dsp, Echdc2, Eef2, Eif2s1, Eif3a, Eif3g, Eif5, Emc10,
Epcam, Eps8, Ermp1, Espn, Etf1, Etnk1, Fads1, Fah, Fahd2a, Fastkd2, Fbxo7, Fbxw5, Fhl1, Folr1, Fxyd2, G6pc1, Gadd45a, Gars1, Gatm, Gclm, Gng13, Gstp1, Gstt3, Guk1, H1f0,
Haao, Hdhd2, Hk1, Hmgn1, Hmgn3, Hnrnpa1, Idh3g, Igfbp5, Ipmk, Irf2bpl, Jagn1, Jtb, Klf9, Pnp, Lamp1, Ldha, Ldhal1, LOC100125365, Lypla2, Macrod1, Manba, Manbal, Map4k3, Mesd, Mgst1,
Micos10, Mpst, Mrfap1, Mrpl15, Mrpl17, Mrpl28, Mrps7, Msmo1, Myh9, Ndrg1, Ndufa5, Ndufaf8, Ndufb10, Nedd8, Nit1, Nnt, Npm1, Odc1, Osgin1, P4hb, Pah, Palm2akap2, Pccb, Pdia3, Pdlim5,
Pex13, Pgam1, Pgap6, Pgk1, Pgrmc1, Phb2, Phpt1, Pkig, Pkp2, Plau, Plpp3, Pmvk, Pnpla2, Pnrc1, Ppp1r1a, Ppp2r1b, Ppp3ca, Prdx1, Prdx2, Prp2, Prps1, Psat1, Psma1, Psma4, Psma6,
Psmb3, Psmb7, Psmc4, Psmd4, Psme4, Psmg1, Psph, Pttg1ip, Pyroxd2, Rab11a, Rab11b, Rab11fip5, Rab17, Rab29, Rack1, Rap1gap, Rbm8a, Rbpms2, RGD1561181, RGD1564906, Rhcg, Rnf5, Rnpep, Rpl10, Rpl10a,
Rpl12, Rpp14, Rps11, Rps15, Rps6, RT1-Da, Rtl8a, S100a16, Sdcbp, Sdhb, Sec11a, Sec22b, Selenbp1, Serp1, Serping1, Sf3b2, Sft2d2, Sgta, Skap2, Slc16a1, Slc25a3, Slc27a2, Slc29a3, Slc31a2, Slc38a2,
Slc3a1, Slc4a4, Smpd1, Snw1, Snx5, Sod1, Sparc, Spp1, Sptbn1, Sptlc1, Srsf5, St3gal6, Stat3, Dst, Sumo3, Taldo1, Tatdn2, Tceal9, Tcp1, Tff3, Tgm2, Thada, Timm13, Tln1, Tln2,
Tmed9, Tmem14c, Tmem252, Tmem256, Trappc2, Tsc22d1, Tsku, Tspan3, Tst, Tuba1b, Tubb4b, Txndc15, Tyrobp, Uap1l1, Ube2b, Upp1, Use1, Uso1, Usp3, Vdac2, Vdac3, Wbp2, Wdfy1, Wdr12, Wdr83os,
Wsb2, Xpo7

Gene set: Sodium Arsenite-10 mg/kg in Saline-Rat-Kidney-3d
